Organism: Homo sapiens
Source: Enrichr library LINCS L1000 Chem Pert
Set type: genes differentially expressed after treatment with a drug or compound
Resource: https://clue.io/

Up-regulated or higher (163):
AASS ABCF2 ABI2 ACAA2 ADCYAP1 ADH5 AKR1C2 AKT3 ALPG ANGPT2 ANK1 ANXA2P1 ANXA2P2 ARHGAP11A ARHGAP12 ARHGAP19 ARHGAP22 ARHGAP32 ARHGAP33 ARHGEF18 ARHGEF3 ASMTL ATP6V0A1 ATP6V0E1 ATP6V1C1
BAX BHLHE40 BMP3 BRD3OS CALU CAPRIN1 CARD10 CAV1 CBLL1 CCDC144A CCDC30 CCNA2 CD3E CDC14A CEP68 CEP76 CEP85 CFH CHRD CLCNKB CLU COPS7B COPS8 COPZ2 CPD
CREB1 CRYGB CXCR6 CYP1A2 CYP2E1 DAPK1 DBP DCAF11 DDX31 DENR DICER1 DIO3 DKFZP434A062 DKK3 DNAJC6 DNMT3L DPM2 DPT DTL DYNC1LI2 ENSA EOLA1 EPN2 ETV2 FBXO24
FERMT2 FGA FOXC2 FSHR GAPDH GHR GNAT1 GRM5 GTF3A GTPBP8 HAX1 HBB HIC2 HOXB8 HSD17B11 HSP90B1 ID4 IDUA IGFALS IKBKB IKZF4 IL1R2 IL22RA1 IMPG1 INF2
INO80B INVS ISYNA1 ITGB4 ITSN1 KATNA1 KCNA2 KCNAB1 KDM4A KDM4C KHDRBS1 KLF3-AS1 KLK13 L1CAM LOX LYST MAGOHB MIA2 MVB12B NAP1L1 NEU2 NPTN NRF1 NSUN7 NUSAP1
OPRPN OSBPL7 PKP3 PLS1 PMM2 POGLUT2 PPARG PPP2R5B PPP2R5C PPP6R1 PRR14 PTGDR PTK2B PTPRC RADX RBM6 RELB RNF34 SASH3 SFI1 SLC30A3 SNX6 SYNGR3 SYTL2 TBC1D1
TCP11L1 TDRD3 TM4SF1 TRIM13 TRIM2 UBQLN2 UGT8 ZC3H7B ZNF132 ZNF646 ZSCAN18 ZWILCH ZWINT

Down-regulated or lower (116):
ABCF1, ABHD2, ACOT13, ACRV1, ADAM3A, ADAM5, ADCY1, ADGRE3, AGL, ALAD, ALDH9A1, ALDOA, ALOX12, ALOX12B, AMD1, AMH, ANKHD1, ANKRD36BP2, ANXA2, ANXA3, ANXA5, APP, ARHGDIB, ARL1, ARMC8,
ARSB, ASB1, ASMT, ATG2B, ATP2A3, ATP2B2, ATP6V1D, ATP8B4, BCAR3, BCL6, BID, BMP1, C8A, C8orf44, CABIN1, CAPRIN2, CARD10, CASP3, CCNC, CD47, CHI3L1, CHKA, CLSTN1, CMPK1, CNOT4,
COBLL1, COL5A1, CPNE3, DAXX, DBN1, DCAKD, DDOST, DDX28, DEGS1, DPP6, DUSP3, EED, EFCAB14, F2R, FBRS, FERMT2, FGF18, FGFR2, FKBP4, FLJ11292, FOLH1, GABRG2, GAS7, GDF2, GFI1B,
GK, GMIP, GNAS, GNB3, GNPAT, GNPDA1, GPX7, GRIN2C, GUCA2B, GUCY1A2, GUK1, H2BC9, HAMP, HNRNPC, HROB, IARS2, IFNA2, IL1B, JMJD6, KIFBP, LAGE3, LPGAT1, MOG, MRPL19, MYL9,
OPLAH, P2RY13, PAFAH1B3, PSME2, RETREG2, RPN1, RPS6, SACK1E, SATB1, STAT5B, TENT5A, TFDP1, TGFBR2, TIMM17B, UBE3C, ZC2HC1C

Gene set: CPC019 MCF7 24H-BRD-K58288048-10.0
